AZ-10417808
Homo sapiens, Enrichr library LINCS L1000 Chem Pert Consensus Sigs

Set type: genes differentially expressed after treatment with a drug or compound
Resource: https://maayanlab.cloud/sigcom-lincs/#/Download

Up-regulated or higher (249):
KRT7, CYP27B1, CLIC3, FLNA, DIO1, ARPP19, AKAP7, TMPRSS3, ORC1, DACT1, MARCKS, CDC20, GOLGA4, BTG3, PDLIM5, PBX3, UBP1, MARCKSL1, CLEC11A, KRT16, TYMS, PLK2, LAPTM4B, GABRP, APOH,
NPY, NLRP2, CHST2, SMC1A, NFATC3, KRT23, SOX11, DHRS11, TCF21, DUSP2, UGDH, SMYD2, ILF2, SERPINH1, TIMM9, CALB1, SLCO1B3, SLC5A6, HNMT, NRIP1, ACAA2, ZC3H12A, ELANE, DOCK4, AZU1,
S100A9, BICC1, GJA1, EPHA3, KLK10, ABCC5, PLCXD1, COCH, TOPORS, TAGLN, MSL1, ANPEP, RBP4, C1D, PLXNB2, FGG, PEG10, PLXNB1, LCN2, GOLGA8A, WWC2, SIDT2, PMM2, VNN1, CCN2,
RARRES1, APOB, SMARCD3, MCM2, LY6E, TM4SF1, GSTM3, CCL8, DHCR24, SCGB1D2, QRSL1, PPL, DPYD, COL5A1, RCOR1, MAGED1, AKR1C3, IGFBP1, SDC2, SLC14A1, RAB20, UBE2S, KIF20A, KRT15, OGT,
ENC1, MYRF, ORM1, ANXA9, SHISAL1, CYBRD1, TM4SF4, KRT19, TFRC, PUF60, NELL2, CRISP3, GLS, HSPH1, SGPP1, CLC, DLGAP5, TBC1D9, UBE2M, OPN3, ALB, HOMER1, UQCRFS1, ARMCX5, SNTB1,
STEAP3, SMAD7, ZBED4, PLK1, FST, POU2AF1, MMD, CKS1B, NDC80, G6PD, ODC1, OXSR1, FABP1, GSDME, PDGFC, CYP1B1, EGR3, GABRE, ISLR, NTS, CA12, AMIGO2, GATA6, CDKN2A, AHSG,
MS4A3, AFP, TCF4, SELENOP, HSPA8, WT1, MLH1, ZNF532, PPP2R5E, LMO4, PFN2, TGFB1, OSBPL10, ADAMTS5, GPX7, HS2ST1, TRIM28, NT5DC2, ADAMDEC1, SELENBP1, SCGB2A2, MAPK6, SINHCAF, PLXNC1, MFAP5,
SLC1A1, LIF, S100A8, GBP1, KLK5, TXNDC9, ADGRL2, DPP4, FGB, KRT81, ACSL4, KLK6, APOBEC3B, GALNT1, MCL1, EIF5, MUC16, KRT14, ATP11B, PLSCR3, CCL4, PLOD2, SPP1, LAMB1, IGLL1,
SRGN, EGF, COMP, HIC2, CLIC5, S100A12, CXCL1, TOX3, GSTA1, NEFH, CRP, SMCHD1, SNRPB2, SSBP2, AGRN, SLC20A1, CDA, EFEMP1, SST, KLHL21, RRM2, THBS1, RPS5, HOXA10, GAS1,
ZBED2, DYRK1A, IMPA2, LY75, PENK, PEG3, PEX11A, GPD1L, SUMO3, IGFBP4, AKR1B10, EIF4G1, NRBF2, PCNA, CRIM1, TMEM164, STK26, SERPINA6, VAMP8, CDKN2AIP, AMMECR1, GSPT2, LTBP2, CNN3

Down-regulated or lower (245):
CARMIL1, HMOX1, SERPINB6, CD81, NPC1, DCHS1, LEFTY1, MAP4K4, JAG2, ABCA1, TCTN2, NDUFA7, ZNF160, IL13RA2, KLF2, MT3, MAOB, FBXW12, CCN3, PRAME, EPN2, FXYD1, NANS, CAV1, ALPK3,
PRKAR2B, PODXL, NDUFA5, ZIC1, HAUS2, FBLN5, SEMA5A, OPHN1, TMEM176A, SERPING1, CUEDC2, LSM4, EIF5A, MXI1, LMO2, SPRED2, RBM34, CES3, VWF, DHX40, SNX10, RETREG1, IFI27, PLAT, CD3D,
GPX1, SPINK4, TCF7, DACH1, PITPNC1, EIF3G, TRIM8, OXTR, SAT1, RBP1, RRP8, RAMP1, ABLIM1, GSTK1, S100B, KLHDC10, PRUNE2, SVEP1, TRIP6, NAV2, AQP3, DIP2A, REXO2, ACKR3, ZNF24,
XPOT, ITPKB, SEMA6A, HOXA5, SLC37A4, TMOD1, MECOM, SPON2, ITGA6, ST6GALNAC2, SCD5, FGL2, NQO2, HBB, ATP5MC2, LPXN, HLA-DQA1, BAD, NR2F6, TMEM176B, FZD10, DPH5, DEPP1, TMEM255A, KRT5,
TSPAN13, ERBB4, PTPRE, MAOA, RGCC, F3, CD34, G0S2, ELAVL1, VPS35, FHL1, CACNA2D2, TULP3, AXL, MATN2, GDPD5, MOXD1, TRIM2, PAMR1, STC1, GSTP1, PHKA1, SERPINA3, TUBB2B, ALDH1A2,
ATP8B1, EGFL6, FIS1, CA8, FBN2, FAM149A, NEBL, ATP2B4, SLC35F2, SPARCL1, ZNF652, GADD45G, SYNM, CD93, SUPT3H, RGS10, CREB5, APOLD1, LTB, MMP12, BPHL, PLA2G2A, SLC47A1, KCNK12, SLC2A10,
ARHGAP32, NIPSNAP1, SDCBP, NOTCH2NLA, HAGH, COQ8A, PRKCQ, DHDDS, TBXA2R, APOD, PMP2, CEACAM5, NRN1, FCGBP, KIF1A, CD300A, RPL36, SLC6A1, SPARC, AKAP12, NRCAM, FBXO11, BMP7, LSM5, ITM2A,
MSRB2, TYROBP, TRIOBP, ZDHHC11, UBE2H, WFDC2, COTL1, FGFR1, HOMER2, SORBS1, GATA3, TFF3, LSM8, IFI6, MAPK13, EMX2, FABP4, POLR2J, RGS5, MMP3, VIM, ADIPOQ, FMO2, LDHB, MKNK2,
RAD51C, NRIP3, ZNF721, ECI2, CDH3, NME5, GTF2H3, MSX1, DKK3, ZNHIT1, ADGRL3, ADH1B, CD9, RNF43, MUC2, DDIT4, PDIA4, COL15A1, FBLN2, ANO1, LEF1, NAP1L1, KCNJ8, ANKS1A, GNAO1,
PGAM1, STOM, KRT1, PRR11, FRZB, AHNAK, SDS, HEY1, STK10, LRP4, CXCL14, OXA1L, GPER1, TM7SF2, BATF3, KCNN3, PLVAP, CREM, CCDC86, NPIPB3
